Organism: Homo sapiens
Source: Enrichr library LINCS L1000 Chem Pert
Set type: genes differentially expressed after treatment with a drug or compound
Resource: https://clue.io/

Up-regulated or higher (78):
ABHD4 ABI2 ADA ADAMTS7 ADH5 AFF3 ALMS1 ANXA11 ARFIP1 ARID4B ARID5B ASAP2 ASAP3 ASCL1 ATP2B1 ATP6V0A2 ATXN10 AURKA BTBD2 C11orf71 CASP1 CCDC59 CCHCR1 CCT8 CDC14B
CEBPZ COPZ2 CPNE6 CPOX CSK CYTH1 DSG2 ENPP1 ETAA1 FBLN2 FERMT2 FOXG1 GAPDH GARRE1 GLP2R GNG5 GUCY1B1 HAVCR1 IFI44 ITGA8 ITIH3 KLHL26 LEPR LGI1 LSM14A
MBNL1 NOP14-AS1 NPC1 NPHP4 NPRL3 NPY NRF1 OXA1L PIGF PPIA PRCP PREPL RALGDS RBKS SCRN1 SLC5A6 SYT11 TARBP1 TCF12 TIPARP TRIM13 YRDC ZKSCAN5 ZNF362 ZNF821
ZNF83 ZWINT ZXDB

Down-regulated or lower (66):
ABCC8, ABHD6, ADAM23, ADCK2, ADCY2, ADM, AIMP2, AK2, ALX3, ANAPC5, ARF6, ATP2A3, ATXN7L1, B3GALT1, BRCA2, BRD4, BTBD7, CACNA1G, CD36, CDC45, CDKN2A, CHRNA2, CIZ1, CLDN7, CREM,
DDX28, DMP1, DOCK6, ERBIN, EXT1, FAM149B1, GABRR2, GDPD5, GNPDA1, GRB10, GTF2E2, GYG2, GZMK, HCG4B, HLA-DOA, IGFBP6, KRT10, LCOR, LYRM1, POLR1HASP, PRAF2, PTPRF, PXN, RSU1, TBC1D31,
TFDP1, UTP25, YME1L1, ZNF783, ZNF839, ZNF84, ZNHIT1, ZNHIT2, ZNHIT6, ZNRF4, ZP2, ZPBP, ZRSR2, ZSCAN12, ZSCAN16, ZYX

Set: CPC020 A549 6H-BRD-K76357752-10.0
